SP140 KD PBMC HUMAN GSE83381 RNASEQ DOWN
Homo sapiens, ChEA3 benchmark signatures

Content: genes that go down after a single transcription factor is knocked out, knocked down or overexpressed (GEO study)

Genes (403):
GRAMD1A HM13 YWHAZ MT-ATP6 MRAS SNX10 CFB NUCB1 PLEKHB2 TPP1 SLC29A3 ATP6V1A PARP14 CCL5 RAB1A SUSD6 KLF6 M6PR ATP13A3 MMP14 IFIT3 NPC1 LILRA6 SLC31A2 IFIT2
CTSB SLC15A3 ACTN1 FNIP2 MACROH2A1 CD47 TNFRSF1B SIGLEC1 GDF15 MT-ND4 FMNL2 MX1 RIPK2 RNF19B RNF13 NT5C3A MT-ND6 DNAJA1 MXD1 MT-CYB GOLM1 SGK1 TENT5A RHBDF2 S100A11
ADPGK CLEC4E OASL TYMP B4GALT5 IL32 HLA-DRA VMP1 VIM GCH1 GNPTAB RNF130 BHLHE40 HEXB ANPEP IL18BP HERC5 SSR1 UBC MYOF CCL4 MYO1G ZEB2 RAB20 RGL1
NRROS ATP6V1B2 SLFN5 LGALS1 B4GALT1 CDKN1A KYNU CCL3 ABR PLSCR1 MT-CO1 TUBA1A CD80 NCOA4 RAB7A P2RX4 SAMD9L MARCKS SREBF1 IL1RN GBP4 PLAUR RBMS1 GNA13 PLIN2
CTTN DDX3X ANXA1 HS3ST2 PIK3R5 UBD TNFAIP6 TNFAIP2 PRKCSH NAT8 RAP1B SMIM3 SRRM2 LACTB CEBPB IDO1 TMEM140 INSIG1 CIITA ITM2C CD68 MOGAT1 CCPG1 PPP1R18 CLIC4
LAMP1 LAMP2 SLC22A5 SOD2 SRGN CIRSR SQSTM1 GRINA ABI1 DDX17 PDXDC1 JAKMIP2 ANXA5 C3AR1 LCP2 PLEK NCF1C MT-ND1 UBE2D3 SLC3A2 CTSS WASHC4 ITGA5 SSTR2 SERPING1
C1S GADD45B AFF4 IFIH1 EMP1 CYP1B1 SLC5A3 RPN1 SEMA4A APOBEC3A FLNA MT-ND2 ATF3 HLA-A FNDC3B MICAL1 ZFYVE16 LSS WDFY1 B3GNT2 PCNX1 OGFRL1 PDCD6IP AGRN SP140
FFAR2 CTSL NRBP1 ST3GAL1 NCF2 MAFB ACSL1 LILRB4 DDX60L KIF5B LITAF SOAT1 CHST11 S100A6 ITGAX HLA-DQA2 AP5B1 TAGAP NABP1 DMXL2 CAPG PI4K2A PLAU WSB1 CCL2
PIK3AP1 LARP1 ACP5 JAK2 IFNGR1 CNBP TNFRSF14 CES1 FKBP15 RAB8B UGCG RNF213 NFE2L1 UBR4 GBA1 GBP1 EIF4G2 CYB561A3 NFKB2 ATP6V1C1 AMOTL2 HSP90B1 HSD3B7 GLUL STAT2
MAT2A ALAS1 ARHGAP25 CTNNBL1 SORBS3 EMP3 C5AR1 ZNFX1 DDX5 ARL8B RRM2B CD59 MT-CO2 SCPEP1 S100A10 CYBB PLD3 GPNMB IQGAP2 KLHL7 CD84 ZFYVE26 GM2A HCK SIRPA
MT-ND5 SLC43A3 QKI MOB1A ABCA1 TNFAIP3 STOM LILRB2 MT-CO3 CMKLR1 HSP90AA1 GLMP CD63 PTP4A1 RTN4 PLA2G7 SLAMF7 ANXA2 CMPK2 CCR7 CSF2RB TNS3 TXN PTPRJ TNS1
CD44 PLBD2 POLR2A RDX LILRA2 P2RX7 PLPP3 HSPA5 MDM2 ICAM1 CD274 CREG1 DMXL1 PRRC2C NCF1B OPTN TSPAN3 MX2 GBP5 IQGAP1 GNS NINJ1 NUP62 DAPK1 SMG1
TCN2 ACP2 TNFSF15 NEURL3 CCRL2 HOOK2 CMTM6 RCN1 CTNNA1 ATP2A2 TFRC CYP27A1 RAPGEF2 CSGALNACT2 STAT1 GPD2 AHNAK HLA-DPA1 IGF2R CORO1C ANXA11 PLEKHO2 TMEM138 SPPL2A BLOC1S2
CTSD RIGI HLA-DQA1 PICALM IL10RA ISG15 DOCK4 CCR5 TBC1D2 LHFPL2 NOTCH2 BCL2A1 SAMD9 LYN ATP6AP1 XRN1 PSTPIP2 PIM3 POLR1G PDE4DIP LILRB3 SDCBP CCL8 ANXA4 ARHGEF11
TNPO1 SLC2A6 PTPRE RSAD2 CLTC FGR NAMPT ZFAND5 SCARB2 CDC50A TRAM1 SGTB HLA-DRB1 RBM47 PTGER4 NCF1 MTRNR2L12 WTAP MACF1 PFKFB3 PPP1R15A NFE2L2 CANX PDIA3 CXCL9
C3 MGLL GK ASAH1 FTH1 PLPPR3 SEPHS2 CD164 FTL MYO9B AKAP13 DYNC1H1 SRC CCR1 CHI3L1 MTRNR2L8 TSC22D1 LSP1 IRF1 WARS1 CSF1 NFKBIA NR1H3 CD83 BCL2L1
CFLAR NLN LGMN
